# Utr Polyadenylation Isoform-Specific Degradation GSE101851 1

Organism: Mus musculus
Source: Enrichr library RNAseq Automatic GEO Signatures Mouse
Set type: genes differentially expressed between conditions of a GEO RNA-seq study

Up-regulated or higher (250):
Gm21981, Wnt5a, Card6, Gm14279, Med1, Taf9, Gas1, Lin7b, Fem1a, Cemip2, Pcdhb3, Gm13532, Rarres2, Gm6485, Bltp1, Pon2, Rangrf, Pkd1, Amd2, Gm15163, Mgat5, Alg10, Gm3055, Gm10286, Hmgb1-ps3,
Marcks, Srcap, Zbtb26, Ankrd52, Zbtb5, Heg1, Gcnt4, Ephb4, Gusb, Tmem186, Apln, Diaph2, Lrp8, Ahnak2, Efna4, Tln2, Trib2, Hectd4, Hyal2, Ado, Lsm2, Has2, Sfxn1, Ccnj, Pcdhb14,
Cnnm3, Gm44821, Gm29397, Tmem106b, Wdfy3, Ccnd1, Zbed6, Lnpep, Ubac1, Arhgef19, Zfp503, Stard9, Vps13b, Gphn, Atxn7l3b, Nrde2, Gid4, Cd47, Mtfmt, Emc1, Snn, Mrpl36, Ccbe1, Taok1, Rab6b,
BC030336, Ncoa4-ps, Itga10, Tm2d3, Cbx6, Tfap4, Pou2f1, Nova2, Il1r1, Il17d, Erhrt-ps, Ptgr3, Klhl42, Gm8318, Sfrp2, B230219D22Rik, Fam43a, Hoxa3, Mmgt2, Cep350, Zfp606, GM9747, Ifngr2, Ndst2, Ccdc171,
Nbeal1, Gm12439, B630019K06Rik, Bltp3a, Zfp169, Msto1, Gm5884, Pmp22, Tcp11l1, Gm10146, Pam16l, Cbx5, 1600012H06Rik, Nr2f2, Gm13690, Wipi1, Adam12, Slc6a6, Jpt2, Parp1, Pdgfra, BC023829, Fignl2, Spcs3, Nudt21,
Arid3a, Nfib, Msi2, Ifit1bl2, Clec2d, Cbl, Tpbg, Hoxd3, Mad2l1, Glud-ps, Tfrc, Chst14, Ralgds, Htt, Pcdh19, Mtus1, Gm9385, Gm4204, Pctp, Gm7729, Msmp, Tmem245, Pcdhb22, Pcdh7, Etaa1,
Zfp975, Vangl2, Fbn1, Ints5, Tmem164, Atrn, Igsf10, Ank3, Irf2bp2, Ap3m1, Plp2rt, Ablim1, Atp5l-ps2, Mlec, Manea, Bcl7a, Ppt2, Pigb, Snx27, Farp2, Erlin2, Gm12669, Kpna2, B4galt4, Sertad4,
Kmt2d, Tbc1d7, Ppp1ccb, Immp1l, Adamts12, Dclk1, Ung, Slc35b4, Gdpgp1, Gm9938, 3110053B16Rik, Gm10356, Slc16a5, Eml6, Cbx3, Ankrd49, Birc6, Ermp1, AI597479, Mapda, Gask1b, Kbtbd8, Dnal1, Dsel, Peg12,
Col3a1, Gm28438, Ttf2, Pcdhb2, Rgma, Skida1, Mettl13, Nanp, Gm20689, Pxdn, Amd1, Nek3, Mrm2, Cx3cr1, Zfp36l2, Gm6061, Cog5, Cck, Slc25a5-ps, Styx, Med23, RP24-423F11.1, Atm, Gm10335, Gm28437,
Cbx2, Mogs, Mars2, Slc35a3, Slc39a10, Sfxn3, Asgr1, Vps13d, Pi15, Tada1, Socs1, Coa5, Gm9027, Cacna1a, Malsu1, Sec24c, Rhpn2, Tmem165, Arrdc3, Fyco1, Krt10, Adam10, Gm28635, Gpr21, Wnk3

Down-regulated or lower (250):
A3galt2, Acrbp, Acvr1, Adnp, Afg2a, AI846148, Alas1, Ampd1, Ankrd1, Apol8, Aqp7, Arid4b, Arid5a, Arid5b, Arl4d, Arl5b, Asb5, Atf3, Atf4, Atosa, Bag3, Baiap2, BC022687, Bdh1, Bdnf,
Bicral, Blzf1, Brd1, Brd2, Btg2, Ca9, Catsper2, Cblb, Ccnl1, Ccser1, Cdkn2aip, Cdo1, Chac1, Chka, Prn, Clk4, Cnksr3, Coq10b, Crabp2, Csrnp1, Cttnbp2nl, Cul9, Cyp26b1, Ddit3, Ddit4,
Dedd2, Dnaja1, Dnajb1, Dnajb4, Dnajb6-ps, Dnajb9, Dusp1, Dusp10, Dusp2, Dusp8, Egr1, Elf1, Epc2, Epha2, Ereg, Erp27, Errfi1, Evpl, Ezr, F3, Fam13b, Fbxo30, Fbxo33, Fermt3, Fhl2,
Folr2, Fos, Fosb, Fosl1, Gadd45a, Gadd45g, Gdf9, Gem, Gfpt2, Gm10382, GM10718, Gm11331, Gm11703, Gm12138, Gm14639, Gm15264, Gm2011, GM21750, Gm2897, Gm3755, Gm42927, Gm43064, Gm44503, Gm44578, Gm45062,
Gm5554, Gm6741, Gm7008, Gm8116, Gprc5a, Grhl1, Gse1, Hapstr1, Hbegf, Hmox1, Hsp90aa1, Hspa1a, Hspa1b, Hsph1, Id4, Ier2, Ifrd1, Ippk, Irs2, Irx3, Jmjd6, Jun, Kank1, Kdm3a, Klf4,
Klf6, L3mbtl1, Letm2, Lgr5, Lsm7, Lsmem1, Maff, Mafk, Manba, Marchf4, Mbtd1, Mdm2, Megf11, Mettl6, Mitf, Mob3c, Mxd1, Nabp1, Nfkbib, Noct, Arc, Nr4a1, Nrg1, Opn1sw, Oser1,
P2rx5, Palld, Pals1, Pcf11, Pde10a, Peli1, Pim1, Pim3, Pip5kl1, Plcd3, Plk2, Plk3, Ccn3, Pnrc1, Pogz, Ppp1r10, Ppp1r15a, Prpf38b, Ptbp2, Ptpn12, Ptpro, Pvr, Rabgef1, Rasgef1b, Rbbp8,
Rcan1, Rimbp3, Rlf, Rnd1, Rnd3, Rnf111, Rnf19a, Rnf19b, Rpl27a-ps4, Rsrc2, Sat1, Sde2, Serpinc1, Serpine1, Serpinf2, Sesn2, Siah2, Sik1, Sirt1, Slc23a3, Slc30a1, Slc3a2, Slc66a2, Slc9a4, Spry4,
Spty2d1, Sqstm1, Srrm4, Stk17b, Taf7, Tbc1d10a, Tcfl5, TCTE3, Tex26, Tgif1, Thap1, Tincr, Tiparp, Tmeff2, Tmem41b, Tob1, Tra2a, Trib3, Trim16, Trim36, Triml1, Trp53bp2, Ubc, Ube2j1, Utp14b,
Vav3, Vwce, Wnt10b, Wsb1, Zbtb11, Zbtb2, Zbtb21, Zbtb35, Zcchc2, Zfand2a, Zfand5, Zfp367, Zfp384, Zfp513, Zfp623, Zfp655, Zfp773, Zfp868, Zfp948, Zfpm2, Zkscan5, Zkscan6, Zswim4, Zswim6, Zxda

Study: GSE101851
